Plcg2 Divergent Microglial Trem2-Dependent GSE144120 2
Homo sapiens, Enrichr library RNAseq Automatic GEO Signatures Human

Study: GSE144120
Set type: genes differentially expressed between conditions of a GEO RNA-seq study

Up-regulated or higher (250):
MT-CO3, PAK1, RNASE2, DBI, EIF2A, A2M, ADAM9, PRKCB, MT-ATP6, ENPP2, TGFBR1, PRKAR2A, NLN, LPAR5, TLR4, DAB2, SRSF2, SLC30A7, TIMP2, PGBD5, CHP1, PAQR3, DISC1, ST6GAL1, MTATP6P1,
PTGS1, TLR7, LYPLA1, LPAR6, ATAD5, MRPL18, DPYSL2, IKZF2, ITGAM, RASGRP3, FCGBP, ACTR2, ZFHX3, ITGB2, HEG1, LY96, DDIT4L, CNDP2, DOCK10, FCGR1A, OTULINL, HELLS, RIN2, STIMATE-MUSTN1, HSP90AB1,
MT-ND6, KCTD12, VPS13C, GAS2L3, ACADM, CYCS, TM2D2, COLEC12, TPST2, MFHAS1, HSD17B4, GSPT1, MFSD1, FCGR3A, NAA20, STING1, PAPSS1, IDH1, ARHGDIB, RBM3, DIAPH2, CD74, HIVEP3, MT-ND5, CALR,
TTF2, ZMAT3, CALM2, ST8SIA4, CTSC, NT5DC2, SMC1A, TMEM86A, AIF1, WWP1, LILRA6, DENND3, PWP1, PRNP, FUCA1, PGA3, RGS10, NBEAL1, CPVL, ATP8B4, PTPRG, ASCC3, EPS8, TMEM192, PCNA,
MT-ND4L, MT-CO2, NCK2, CCL13, ATP6V1C2, OGG1, SELENOP, ATP5MC3, KPNA2, TPT1, LIMD1, OAT, MARCHF1, ATP6AP2, MEF2A, CDK1, GATM, CCDC152, CASK, MCM6, PPIP5K2, SLC20A1, CCND1, MT-ND2, CD163,
C1QA, UCHL3, GLCCI1, DNMT1, SLC25A5, RAP2B, PIK3R1, GIMAP6, B3GNT5, CD84, GPR34, CCNY, IPCEF1, MEF2C, PDIA4, TPP1, CD302, SPP1, ADORA3, SLCO2B1, IL17RA, EEA1, TUBA1B, GOLGA4, RECQL,
L2HGDH, MAF, NCKAP1L, POU2F2, CLTC, ATP1B1, MT-ATP8, RNF14, SSR3, CAPZB, MT-ND3, ARHGAP18, SPRED1, NME7, PLXDC2, SLC9A9, ANOS1, NHLRC3, MTRNR2L4, PDIA6, NFATC2, NRP1, GAS7, CDK6, MGST3,
CHCHD7, NEK6, SLC38A6, TMEM70, TIFA, CIAO2A, GOLIM4, HPGDS, NAAA, KLHDC2, TMIGD3, SYNJ1, MGST2, KDSR, SCP2, IDH2, CERKL, SNX24, CELF2, FGFR1, CMTM3, SLC2A13, SOCS6, ASAP1, NPL,
QPRT, PDGFB, TMSB4X, RB1, MS4A6A, NPC2, SCAMP2, BACE1, MT-CYB, ERI1, LIPA, CREB3L2, SLC2A5, FAM241A, ARHGAP26, MACROH2A1, SUCLG2, SH2B3, RAP1GDS1, GSN, EIF1AX, IRAG1, ACTB, AP1B1, MT-CO1,
MMD, ALOX5AP, CD36, ITM2B, IFI16, BCL2, COX5A, CYFIP1, ADAP2, RRN3P1, MAP4K3, MT-ND4, ZBTB35, TNS3, NAIP, ZCCHC24, EIF4G1, FCGR1BP, CD180, NCAPG, EPS15, LPCAT2, GPX1, SNX5, UBE2J1

Down-regulated or lower (250):
ABCA1, ACOT9, ACSL1, ADM, AKR1B1, ALDH1A2, ANXA1, AQP9, ATP13A3, B2M, BASP1, BCL2A1, BIRC3, BTG1, C1R, C1S, CA12, CCDC71L, CCL15, CCL20, CCL4L2, CCL5, CCL7, CD226, CD38,
CD44, CD48, CD55, CD82, CEMIP, CH17-8C20.5, CHI3L1, CHST2, CKAP4, CLEC4E, CLMN, CLU, CMPK2, COL5A1, COXFA4L3, CPD, CTSH, CTSL, CXCL1, CXCL12, CXCL3, CXCL5, CXCL6, CXCL8, CYP1B1,
CYP27A1, CYRIA, DLD, DMXL2, DRAM2, EHD1, EIF1B, EIF2AK2, EPSTI1, F11R, FASN, FHL2, FN1, FOSL2, FSD1L, FTH1, G0S2, GAP43, GAS1, GBP1, GCH1, GCLM, GGA1, GJA1, GJB2,
GK, GLRX, GM2A, GSTO1, H1-0, H2AC6, HCK, HDGF, HIF1A, HLA-A, HLA-B, HS3ST3B1, IDO1, IER5, IFI44L, IFI6, IFIT1, IFIT2, IFIT3, IFIT5, IL10RA, IL10RB, IL1A, IL1B, IL1RN,
IL32, IL6ST, IL7R, INHBA, IRS2, ISG15, ITGB1, JAG1, KIF26B, KMO, KSR1, KYNU, LAMP3, LILRB2, LPAR1, LRIG1, LRP10, LUM, LYN, MAFB, MCEMP1, MCL1, MDM2, MEGF9, METTL9,
MGLL, MMP14, MMP19, MMP7, MMP8, MRNIP, MS4A7, MT2A, MTF1, MX1, MX2, MXD1, N4BP1, NAMPT, NAMPTP1, NBN, NCS1, NFIL3, NFKBIA, NNMT, NOG, NR1H3, OAS1, OAS2, OAS3,
OAZ2, OLR1, PBK, PCDH8, PDE4B, PDE4DIP, PDLIM4, PDPN, PFKFB3, PHLDA1, PIM2, PLA2G7, PLAGL2, PLAUR, PLD1, PLEKHO1, PLPP3, PLSCR1, PMEPA1, PNRC1, POU3F2, PSMA6, PTGS2, PTN, PTX3,
QSOX1, RAB24, RAI14, RALA, RAP1B, RASGRP1, RDX, RHOQ, RILPL2, RNF144B, RSPH9, S100A10, SAT1, SATB1, SDC2, SERPINE2, SIPA1L1, SLA, SLAMF1, SLAMF7, SLC11A1, SLC16A10, SLC25A37, SLC30A4, SLC36A4,
SLC39A14, SLC39A8, SLC43A2, SLC5A3, SLC7A11, SNX10, SOAT1, SOD2, SQSTM1, SRC, SRGN, STAT1, STK17B, STX11, SVIL, SYT11, TBX3, TFPI2, TFRC, TGFBI, TGIF1, TGM2, THOC5, TIMP1, TLE1,
TLNRD1, TMEM158, TNC, TNFAIP3, TNFAIP6, TNFRSF1B, TNFRSF9, TNIK, TNIP1, TNIP3, TOR1B, TRAF1, TSPAN3, TXN, UBD, VCAN, VMA22, VSIR, WARS1, WNT5A, WTAP, XAF1, ZC3H12A, ZNF281, ZNF462
